Organism: Homo sapiens
Source: Harmonizome dataset Carcinogenome Chemical Perturbation Carcinogenicity Signatures
Set type: small molecule perturbation
Association: gene-small molecule perturbation associations by differential expression of gene following small molecule perturbation
Measurement: gene expression by L1000 assay

Increased expression (27):
BZW2, SNX11, WIF1, APOE, TIPARP, PTBP2, THUMPD2, ATP6V1H, GTF2F2, CYP1A1, MAP4K3, FBRS, UCHL3, MOK, CBR4, ASB8, METTL22, AOPEP, JUN, ENTREP1, NFATC3, NAA60, ZNF750, DDX42, ZNF512B,
ZKSCAN2, TAOK3

Decreased expression (21):
S100A8, CYCS, HEATR1, PCCB, MAP4K4, GNA11, ADH5, MRPS2, MELK, SLC35D2, SLC35B1, NDUFS7, GRPEL1, TEX10, HMG20B, TBP, ZBTB38, MRPS30, NDUFS5, COX5B, TSPAN8

Set: CRCGN015_MCF10A_48H:I24
tryptophan 11.22 um perturbation at 48 h in MCF10A (Carcinogenome)
